DMWD
Homo sapiens, CM4AI KOLF21J CRISPRi Gene Perturbation Atlas, Harmonizome

Up-regulated genes (199):
TNS4, GPER1, NUDT2, ADRA1B, CMTM5, DNASE1L2, SLC22A14, NOD1, PGF, TNFRSF18, RTP3, TMEM191C, ALDH18A1, PLIN1, TIMM29, TSSK4, MS4A14, TRIM7, IL17B, SLC75A1, FOXR1, PTH2, CXCR4, C2orf78, HCRTR1,
FAM135B, RAG2, KCNT1, PPFIA1, BCL2A1, MLC1, DNAH8, TRIM10, ZNF611, ZNF565, RBM46, KRT222, DAO, CD36, GPR12, EXOSC6, DLGAP1, FAM177B, C6, HGF, GOLGA8H, ABL2, PENK, TEX48, TMEM86A,
S100G, ASB9, LRRN4, XPNPEP3, BMAL2, RBM22, HDGFL1, MYF6, XRRA1, OXGR1, LRRC4C, MYOT, CDKN2B, TEX12, FOLR3, SPACA6, RIBC1, IQCF3, IFIT1B, SMLR1, RAB36, KCNE2, PCBP2, LRTM3, PGM5,
RTL1, LY6L, C16orf78, IFT54, LYSET, HMGN2, SLA, ETV2, PANK1, ZNF844, EMC4, MYL9, BTNL9, PPP1R3A, F5, ULBP1, LOC112694756, MYL10, LRG1, PTP4A1, ZNF675, PCDHB14, FABP12, PSMD9, IGFL2,
TMEM212, TAL2, HNRNPLL, SPNS3, TMPRSS4, FIGLA, HLA-DOA, ACP4, CATSPERB, AQP1, NBPF8, RNF39, SYTL2, POTEI, AMN, POU3F2, FPR1, NMBR, MINAR2, PTGFR, PTGS1, EIF3L, NTF4, IFIH1, SOX21,
PRB4, CNGA4, B4GALNT1, SLC2A7, INHBB, TMEM132C, IRGM, GALR3, DYNAP, CRYGB, RELN, FAM149A, SPDYE2B, SLC15A5, CDKN2A, GPBAR1, UPB1, MYOCOS, PPBP, CFHR5, CTSK, CCNP, HFE, DBH, C16orf54,
DHH, SPNS2, MRLN, GPR151, PCDHGB5, POU2F3, LOXL4, CIB2, TMEM39B, RIT1, UBXN7, MSMP, CHM, CH25H, MT1A, VMAC, SPEF1, C6orf118, CIMIP4, MAB21L1, WNK4, OR52P1, SPDYE2, SLITRK6, FKTN,
DLX5, CLEC2A, RPEL1, MPL, EBNA1BP2, FCGR2B, F2RL3, LIN28A, RGS11, ZIC4, KLK15, NFKBIA, ZNF365, IP6K3, OXCT2, DOCK7, DRC1, IQGAP1, RAPSN, NLRP14, REM1, FCN3, FBXO40, RASSF6
